# BRWD1

Organism: Homo sapiens
Source: CM4AI KOLF21J CRISPRi Gene Perturbation Atlas, Harmonizome

Up-regulated genes (248):
ENTPD2, OTOR, HMGB4, ACSL5, SPX, PCDHB13, PTCD1, ADNP2, SH3TC2, NOTCH2NLR, ZNF284, R3HDML, CREG2, ADPRS, RBM17, NLRC3, DYNLRB2, TEX11, OASL, CFAP65, KMO, HCN2, TMEM106C, GCOM1, HEPHL1,
SREBF1, CHI3L2, OR1F1, LPA, ERAP2, ANGPTL5, OR1B1, PLA2G2C, NHLRC4, OR51B4, TIMM8B, MAPK10, TTC22, NALCN, SECTM1, KIF3A, PNMA5, RTL8A, B3GNT2, SERPINA5, NT5C1B, HAS1, IRAG2, NRAP, PCDHGA4,
PCDHA8, STOML1, ROPN1B, ZCCHC12, GP1BA, NBEA, RGS7, KIF22, ERLN, CORIN, GARIN6, ARL13B, PAX3, HOPX, RIPK2, CAMK2B, ITGAL, AVPR1B, RDH16, FHDC1, BIN2, SLC9C1, P2RY2, CNOT12, GREM1,
MYBPC3, C1orf198, LIPK, PIRT, ARHGEF25, NOX3, TRIM7, SULT4A1, MESP2, STX10, TEX19, DIMT1, B3GNT8, ABCA8, HPGDS, DOK2, ZIC4, WDR93, COL22A1, SOX1, CXCL1, TMEM88, LEMD3, CLEC12A, CALHM3,
TRIM44, PCDHA13, OPRM1, GPX5, KIAA1755, EPX, RPL11, RELN, RHCG, TOMM20L, FGF23, SPINK13, IL17C, TMEM150B, SHISA2, STAP1, KMT2E, PIGA, NTNG2, PCDHA2, SIGLECL1, TMPRSS13, UCN, LOXL4, SHD,
AKR1D1, HPR, CCDC198, ALPK2, KDM4C, ST6GALNAC2, TFPI, MTERF3, SRFBP1, ITIH2, AKAP19, CSNK2A2IP, CCL25, TEKT5, KLRF1, OOSP3, NPTN, MYT1L, CFHR4, RGS18, TBC1D3I, ZNF623, GDPD3, RRAGB, B4GALNT1,
CLDN9, ETV3L, H2BW1, LY6G5C, HTR4, TGFB3, HK3, NPR3, UBE2U, CHRDL2, TNFRSF13B, CLEC7A, GPR12, LILRB3, PLEKHS1, SERPINA10, MEOX1, LY6G6D, TGFB2, GIPR, DIO2, KCNA7, KLF2, TIGD3, SUGCT,
MB, CPLX4, CYP2E1, C1QTNF9B, TMEM52B, PHOSPHO1, TMEM273, ATP10B, ACTL7A, NKX3-1, MICOS13, UCN3, ANXA10, P2RX3, NUDT6, KLHL31, NANOS3, ZNF813, PLCD4, COA5, CD5, VLDLR, NINJ1, HSD17B13, CD53,
VPS41, CARD18, ABRAXAS1, TMEM217, LTF, RSPH10B2, NCF1, CLRN2, ARSF, CLDN16, SLC5A4, ZNF492, CTCFL, CEP295NL, PHOX2A, PTGER1, MRPL22, GSG1L, DPY19L4, BBS12, FYCO1, TAS2R41, GEMIN8, PARP3, NDFIP2,
MOV10L1, WT1, GRAMD1A, C1QTNF4, APOL6, H4C2, SPRY2, EDA, EVPLL, GLT6D1, FGF7, NR4A2, DCST1, LRRC38, FABP1, DLK2, C9orf152, DNAJB7, MROH5, AASDH, TGM1, STEAP4, HRH4
